Organism: Homo sapiens
Source: Enrichr library LINCS L1000 Chem Pert
Set type: genes differentially expressed after treatment with a drug or compound
Resource: https://clue.io/

Up-regulated or higher (62):
- ABCC5 (ATP binding cassette subfamily C member 5)
- APOE (apolipoprotein E)
- ATP11B (ATPase phospholipid transporting 11B (putative))
- BAG3 (BAG cochaperone 3)
- BHMT2 (betaine--homocysteine S-methyltransferase 2)
- CALB1 (calbindin 1)
- CCL20 (C-C motif chemokine ligand 20)
- CELF2 (CUGBP Elav-like family member 2)
- CHI3L1 (chitinase 3 like 1)
- CHORDC1 (cysteine and histidine rich domain containing 1)
- COL3A1 (collagen type III alpha 1 chain)
- CSRP2 (cysteine and glycine rich protein 2)
- CTH (cystathionine gamma-lyase)
- CXCL1 (C-X-C motif chemokine ligand 1)
- CXCL8 (C-X-C motif chemokine ligand 8)
- DNAJB1 (DnaJ heat shock protein family (Hsp40) member B1)
- DNAJB9 (DnaJ heat shock protein family (Hsp40) member B9)
- DNTTIP2 (deoxynucleotidyltransferase terminal interacting protein 2)
- ENO2 (enolase 2)
- ENPP2 (ectonucleotide pyrophosphatase/phosphodiesterase 2)
- FASTKD5 (FASTK mitochondrial RNA regulator 5)
- FOSL1 (FOS like 1, AP-1 transcription factor subunit)
- FTH1 (ferritin heavy chain 1)
- GABARAPL1 (GABA type A receptor associated protein like 1)
- GDF15 (growth differentiation factor 15)
- GFPT2 (glutamine--fructose-6-phosphate transaminase 2)
- GPNMB (glycoprotein nmb)
- HERC5 (HECT and RLD domain containing E3 ubiquitin protein ligase 5)
- HMOX1 (heme oxygenase 1)
- HSD17B6 (hydroxysteroid 17-beta dehydrogenase 6)
- HSPA1A (heat shock protein family A (Hsp70) member 1A)
- HSPA6 (heat shock protein family A (Hsp70) member 6)
- IL6 (interleukin 6)
- ISG20 (interferon stimulated exonuclease gene 20)
- ITPR1 (inositol 1,4,5-trisphosphate receptor type 1)
- JMJD6 (jumonji domain containing 6, arginine demethylase and lysine hydroxylase)
- KLHL24 (kelch like family member 24)
- LGALS8 (galectin 8)
- MOXD1 (monooxygenase DBH like 1)
- MT1E (metallothionein 1E)
- MT1F (metallothionein 1F)
- MT1G (metallothionein 1G)
- MT1M (metallothionein 1M)
- NKX3-1 (NK3 homeobox 1)
- NR3C1 (nuclear receptor subfamily 3 group C member 1)
- NUPR1 (nuclear protein 1, transcriptional regulator)
- ODC1 (ornithine decarboxylase 1)
- PLIN2 (perilipin 2)
- PLPP3 (phospholipid phosphatase 3)
- S100A4 (S100 calcium binding protein A4)
- SAT1 (spermidine/spermine N1-acetyltransferase 1)
- SERPINF1 (serpin family F member 1)
- SFN (stratifin)
- SLC12A7 (solute carrier family 12 member 7)
- SLC1A3 (solute carrier family 1 member 3)
- SLC43A3 (solute carrier family 43 member 3)
- SOD2 (superoxide dismutase 2)
- SPARCL1 (SPARC like 1)
- SPRY1 (sprouty RTK signaling antagonist 1)
- SPRY2 (sprouty RTK signaling antagonist 2)
- SQSTM1 (sequestosome 1)
- ZFR (zinc finger RNA binding protein)

Down-regulated or lower (62):
NFIB S100A7 MALL SPINT2 MAP4K4 TOP2A NPY1R TAGLN2 CCNB2 VGLL1 OPN3 CYBA TPM1 LIMCH1 CCNF MYCBP LY6E TSPAN8 SMC4 CD24 ANXA3 CDC25B PRSS3 TKT TACC3
GFUS HMG20B LY75 CXCL12 MYH10 RARRES1 MYBL1 ZNF185 CDC20 CLIC3 EPB41L2 MARCKSL1 ID1 GLDC CARHSP1 NRIP1 KRT7 UBE2E3 TFPI2 CCNA2 VCAN MYBL2 PLSCR3 LIG1 ADAM10
KRT4 IGF1R LTF CAV2 ADGRG6 CEACAM6 ALCAM CDKN3 PLK1 JPT1 UCHL1 FCER1A

Gene set: LJP005 BT20 24H-LDN-193189-3.33
